Organism: Homo sapiens
Source: Enrichr library RummaGEO DrugPerturbations 2025
Set type: genes differentially expressed after treatment with a drug or compound
Resource: https://rummageo.com/

Up-regulated or higher (1726):
A4GALT, AAMDC, AARS1, ABAT, ABCA3, ABCA7, ABCD1, ABCD3, ABCG1, ABHD2, ABHD3, ABHD4, ABHD6, ABLIM1, ABLIM2, ABTB2, ABTB3, ACAA1, ACADSB, ACBD7, ACER2, ACO1, ACOT7, ACSL1, ACSL3,
ACSL6, ACSS2, ACTBL2, ACTG1, ACTN4, ACTR6, ADAM11, ADAM15, ADAMTS15, ADARB1, ADGRB2, ADGRG1, ADIPOR2, ADRB2, AFAP1, AFF1, AFTPH, AGAP1, AGFG1, AGFG2, AGPAT4, AGTPBP1, AHCYL1, AHCYL2, AHNAK2,
AIF1L, AK1, AKAP12, AKAP13, AKIRIN1, AKT3, AKTIP, ALAD, ALAS1, ALDH1A1, ALDH2, ALDH4A1, ALG11, ALKBH5, ALS2, AMOTL1, AMPD2, AMPH, ANKEF1, ANKH, ANKIB1, ANKRD13A, ANKRD42, ANKS6, ANKZF1,
ANO10, ANXA1, ANXA5, AP1B1, AP1S3, AP2A1, AP2B1, AP3B2, AP3D1, AP3M1, APBA1, APBB1, APBB2, APEH, APLP2, AQP3, ARC, ARFGEF3, ARG2, ARHGAP26, ARHGAP9, ARHGEF10, ARHGEF18, ARHGEF2, ARHGEF26,
ARHGEF3, ARID5A, ARIH2, ARK2N, ARL13B, ARL15, ARL4C, ARL4D, ARL6, ARMH4, ARRB2, ARVCF, ASAP1, ASAP3, ASB6, ASCC2, ASMTL, ASNS, ASPHD2, ASPNAT, ASRGL1, ASS1, ATCAY, ATF3, ATF4,
ATG101, ATG2A, ATG2B, ATG4A, ATMIN, ATOSA, ATP13A2, ATP1A3, ATP1B2, ATP2A2, ATP2B1, ATP6V0A1, ATP6V0B, ATP6V0D1, ATP6V1A, ATP6V1B2, ATP6V1D, ATP6V1H, ATP7B, ATP8A1, AZIN1, AZIN2, B4GALNT3, BACH2, BAIAP2,
BAIAP3, BBS9, BCAS4, BCL2L11, BCL6, BCORL1, BCR, BEND7, BET1L, BICD2, BLMH, BLVRA, BMAL1, BMERB1, BMP2K, BMP6, BMP7, BNIP3L, BOP1, BPGM, BTBD3, BTG1, C1orf198, C1orf226, C1QL1,
C1QL4, C2CD2L, C7orf57, C9orf85, CA12, CA13, CABLES2, CACHD1, CACNA1G, CACNB4, CACUL1, CADM4, CALCOCO1, CALCOCO2, CALM1, CALR, CAMK2G, CAMK4, CAMLG, CAMSAP1, CAMSAP3, CANX, CAPN5, CARHSP1, CARMIL2,
CARS1, CASP9, CASTOR2, CASZ1, CBL, CBX4, CCDC112, CCDC28A, CCDC47, CCDC69, CCDC85C, CCDC93, CCN2, CCNB1IP1, CCNI, CCNYL1, CCPG1, CCS, CCSER2, CCT2, CD274, CD81, CDC37, CDC42EP3, CDCA7L,
CDK2AP2, CDK5R2, CDKL5, CDKN1C, CDKN2AIP, CDKN2B, CDKN2D, CDON, CDPF1, CDR2, CDR2L, CDYL2, CEBPA, CELSR2, CEND1, CEP104, CEP131, CERS6, CES1, CETN2, CFAP20, CFH, CGN, CGNL1, CHAC1,
CHCHD7, CHEK2, CHKA, CHORDC1, CHRM4, CHRNA5, CHST1, CHST11, CHST2, CITED2, CKB, CLASP1, CLCN3, CLCN4, CLDN1, CLEC16A, CLEC2D, CLINT1, CLIP2, CLN8, CLPTM1, CLSTN1, CLSTN3, CLTB, CLTCL1,
CLU, CNNM2, CNNM3, CNNM4, COG5, COL2A1, CORIN, CORO1A, CORO2A, COTL1, COX19, CPEB4, CPM, CPNE3, CREB3L2, CREB5, CREG1, CRELD1, CRELD2, CRIM1, CRIP2, CRIPT, CRISPLD2, CRK, CRLF1,
CRTAC1, CRY1, CRYL1, CSGALNACT2, CSNK1A1, CSNK2A2, CSRNP1, CSRNP2, CSRP1, CTC1, CTNNA1, CTNNBIP1, CTNS, CTR9, CTTNBP2NL, CXADR, CXXC1, CYB5R1, CYFIP2, CYLD, CYP1A1, CYP2R1, CYP2U1, CYP39A1, CYRIA,
CYSTM1, CYTH1, CYTH3, DAAM1, DACT3, DAGLB, DAPK3, DBNDD1, DCAF10, DCTN1, DCTPP1, DCUN1D2, DCUN1D3, DCXR, DDAH2, DDIT3, DDIT4, DENND2C, DENND3, DENND4A, DEPTOR, DFFA, DGKA, DGKQ, DHRS2,
DHX29, DHX40, DIP2B, DIRAS1, DISP1, DISP2, DISP3, DKK3, DLC1, DLGAP3, DLST, DMBX1, DMD, DMTF1, DNAAF3, DNAJB1, DNAJB11, DNAJB6, DNAJC1, DNAJC3, DNAJC5, DNAJC6, DNER, DNM1, DNM1L,
DNM2, DNPEP, DOCK4, DOCK6, DOCK9, DOP1A, DOP1B, DPF1, DPF3, DRC10, DRD2, DUSP12, DUSP14, DUSP4, DUSP5, DUSP6, DYM, DYNC1H1, DYNC1I1, DYNLL2, DYRK3, EAF1, EDA, EDEM1, EEF1A2,
EEF1D, EEF2, EEFSEC, EEIG2, EFEMP1, EFHC1, EFHD1, EFL1, EFNA3, EFNB2, EFR3B, EGFL7, EHD1, EHD4, EIF1, EIF2AK3, EIF2B3, EIF2S3, EIF3C, EIF4A3, EIF4E3, EIF4EBP1, EIF4EBP2, EIF5, ELAPOR2,
ELMO2, ELOF1, ELOVL3, ELOVL4, ELP2, EML6, EMP1, ENAH, ENDOD1, ENO2, ENOX1, ENPP1, ENPP2, EPAS1, EPB41, EPB41L1, EPB41L4B, EPB41L5, EPG5, EPHB3, EPHB6, EPN2, EPS15, EPS15L1, EPS8,
EPS8L2, ERBB3, ERC2, ERN1, ERO1B, ERP44, ERRFI1, ESS2, ESYT2, ESYT3, ETNK2, ETS2, ETV3, ETV5, EVI5, EVI5L, EXOC6B, EXOC8, EXT1, EYA2, EZR, F11R, F2RL1, FAM107B, FAM110B,
FAM117A, FAM131A, FAM131B, FAM131C, FAM13B, FAM168B, FAM171A2, FAM171B, FAM219A, FAM220A, FAM222A, FAM234B, FAM241B, FAM53C, FAM89A, FANCE, FAR1, FARP2, FASN, FBH1, FBN2, FBXL7, FBXO16, FBXO25, FBXO3,
FBXO31, FBXO33, FBXO42, FBXO45, FCHO1, FCHSD1, FDFT1, FGD4, FGD6, FGFR1, FGFR1OP2, FGFR4, FHIP1A, FHIP1B, FKBP1A, FKBP5, FLNA, FLNB, FLT1, FMNL2, FMNL3, FNBP1, FNBP1L, FOCAD, FOS,
FOXN3, FOXO1, FOXO4, FOXO6, FOXP4, FRAS1, FRMD5, FRYL, FSCN1, FTH1, FXR1, FXR2, FXYD7, FYN, FYRD1, FZD4, FZD9, G3BP1, G3BP2, GAB2, GABARAPL1, GABARAPL2, GABRQ, GADD45A, GADD45B,
GALK2, GALNT10, GALNT12, GAN, GAPDH, GAPVD1, GAREM1, GARS1, GAS7, GATA4, GCC1, GCDH, GCH1, GCLC, GDAP2, GDE1, GDF11, GDF15, GDI1, GDPD5, GFOD1, GFPT1, GFPT2, GGA2, GIPC1,
GIT1, GKAP1, GLCE, GLG1, GLO1, GLRX, GLS2, GM2A, GMCL1, GMDS, GMNN, GMPR, GNAI2, GNAS, GNAZ, GNB5, GNL2, GNS, GOLGA6L9, GOLGA7, GOLGA7B, GOLM2, GOLT1A, GOSR2, GPAT4,
GPATCH11, GPC2, GPD1L, GPR155, GPR162, GPRC5A, GPRIN1, GPS2, GPT2, GPX3, GRAMD1A, GRAMD1B, GRB10, GRB2, GRHL1, GRK6, GRPEL1, GSK3B, GSKIP, GTF2B, GTF2E2, GZF1, H1-0, H1-10, HABP4,
HADHA, HADHB, HAGH, HAP1, HAPSTR1, HBEGF, HDAC11, HDAC5, HDLBP, HEATR5A, HEBP1, HECA, HECTD3, HECTD4, HERC1, HERC5, HERPUD1, HES6, HES7, HID1, HIP1R, HIPK1, HLA-E, HLTF, HMOX1,
HOMER1, HOMER2, HOOK2, HPCAL1, HPCAL4, HPSE, HS6ST1, HSDL1, HSDL2, HSP90AA1, HSP90AB1, HSP90B1, HSPA12A, HSPA1A, HSPA1B, HSPA4L, HSPA5, HSPA8, HSPD1, HSPH1, HTATSF1, HTR1D, HYCC1, HYKK, HYOU1,
IDH1, IDH3A, IDI1, IDS, IER3, IER5, IFFO1, IFFO2, IFRD1, IFT20, IFT52, IGF2R, IGFBP2, IGSF8, IGSF9B, IL17RD, IL18, IL21R, ILDR2, ILRUN, ING1, INIP, INPP4A, INPP5F, INPP5K,
INSIG1, INSIG2, INSR, IPO13, IPO7, IRF7, IRF8, IRS2, ISL2, ITGA3, ITGA7, ITGB3, ITGB4, ITPR1, JAG1, JAG2, JAM3, JARID2, JMY, JPT1, JUN, JUP, KATNB1, KAZN, KBTBD8,
KCNG1, KCNH2, KCNH3, KCNJ10, KCNN3, KCNQ2, KCTD17, KCTD20, KCTD5, KDELR2, KDM1B, KDM5A, KDM7A, KDSR, KHDRBS3, KHK, KIAA0319, KIAA0513, KIAA1191, KIAA1958, KIDINS220, KIF13B, KIF1B, KIF20B, KIF21B,
KIF3B, KIF3C, KIF5C, KIRREL2, KIZ, KLF15, KLF16, KLF4, KLF5, KLHDC10, KLHL24, KLHL25, KLHL29, KLHL7, KLHL8, KREMEN1, KRT18, KSR1, L2HGDH, LAMA5, LAMP1, LAMP2, LARP1B, LARP6, LCMT1,
LDAF1, LDLR, LDLRAD3, LGALS8, LGALSL, LGI3, LGMN, LIPH, LITAF, LLGL2, LMBR1, LMCD1, LMOD1, LMTK2, LNX2, LOC102724428, LOC112694756, LONP1, LPCAT1, LPCAT2, LPIN1, LRATD2, LRBA, LRIG1, LRP6,
LRPPRC, LRRC1, LRRC20, LRRC28, LRRC75A, LRRC8B, LTA4H, LTN1, LUC7L, LUZP1, LYPD6, LYST, LZTS1, MACO1, MAD1L1, MAFF, MAFK, MAGT1, MAMLD1, MAN1A1, MAN1A2, MAN1C1, MANF, MAP1LC3B, MAP1LC3B2,
MAP2K1, MAP2K2, MAP2K3, MAP3K3, MAP3K9, MAP9, MAPK8IP1, MAPK8IP2, MAPK9, MAPKAPK2, MAPKBP1, MAPRE2, MAPRE3, MAPT, MARCHF2, MARK4, MAST3, MATCAP2, MAX, MBNL2, MBOAT2, MCAM, MCC, MCF2L, MCOLN1,
MCU, MCUR1, MED26, MED29, MERTK, METAP1, METAP2, MFN1, MFSD12, MFSD2A, MGAT4A, MGAT5, MIA3, MICA, MICAL2, MICB, MICU1, MIMS2, MKNK1, MKNK2, MKRN1, MKRN2, MLEC, MLF1, MLLT3,
MMGT1, MMP1, MMP13, MMP15, MMP17, MN1, MNAT1, MOB2, MOB3A, MOCS1, MORC4, MOSPD1, MPP2, MPP7, MPV17L2, MRNIP, MRTFA, MSANTD3-TMEFF1, MSX2, MT1X, MTFR1, MTHFD2, MTM1, MTMR10, MTRF1L,
MVD, MXD1, MXI1, MXRA7, MYO1E, MYO6, MYORG, MYRF, MYZAP, NANOS1, NANS, NAPSA, NATD1, NBEA, NBPF1, NCAM1, NCEH1, NCK2, NCKAP5L, NCKIPSD, NCLN, NCOA3, NDRG1, NDRG3, NDRG4,
NECTIN1, NEDD4L, NEDD9, NEK1, NEURL1B, NFIL3, NFKBIZ, NGEF, NGFR, NHERF1, NHSL3, NIBAN1, NID1, NIM1K, NIPAL3, NKD1, NKX3-1, NMNAT2, NMRK1, NOA1, NOCT, NOLC1, NOMO1, NOPCHAP1, NOS1AP,
NOSIP, NOTCH3, NOVA2, NPC1, NPL, NPLOC4, NPTXR, NQO2, NR3C2, NRCAM, NRDC, NRGN, NRIP3, NRXN2, NSF, NSG1, NT5C3A, NT5DC2, NT5DC3, NTN1, NUB1, NUDT11, NUDT4, NUP98, NXF1,
NXPH3, NXPH4, OASL, OAT, OAZ2, OCLN, ODF2, OLA1, OLFM2, OLIG2, ORC4, ORMDL3, OSBP, OSBP2, OSBPL10, OSBPL11, OSBPL2, OSBPL3, OSBPL6, OSBPL9, OSER1, OSGIN1, OTUD7A, OTUD7B, OXSR1,
P2RX7, P4HA2, P4HB, PABPC1, PACC1, PACSIN2, PAG1, PAIP2B, PALLD, PALM3, PARM1, PAWR, PBXIP1, PCBP3, PCDH1, PCDH9, PCK2, PCNX2, PCSK5, PCYOX1, PCYT1A, PCYT1B, PDE2A, PDE4DIP, PDE9A,
PDGFRL, PDIA3, PDIA4, PDPK1, PDXK, PDXP, PDZD7, PDZD8, PEA15, PEDS1, PEG10, PELI1, PELI3, PEX5, PFKFB2, PFKFB3, PFKP, PGK1, PGM2L1, PGM3, PGPEP1, PGRMC1, PHAF1, PHETA1, PHF1,
PHGDH, PHKG2, PHOSPHO1, PI4K2A, PICALM, PID1, PIGH, PIK3C2A, PIK3CB, PIK3R2, PIK3R3, PIM2, PINK1, PIP4K2A, PIP5K1C, PITHD1, PITPNA, PITPNC1, PITPNM1, PITPNM3, PITRM1, PKIA, PKN2, PKNOX2, PKP2,
PLA2G12A, PLAG1, PLAT, PLBD2, PLCD1, PLCD3, PLCG2, PLCXD2, PLEKHA7, PLEKHB2, PLEKHG5, PLEKHH2, PLEKHM1, PLEKHM3, PLEKHO2, PLK3, PLPP6, PLPPR2, PLRG1, PLS1, PLXNA3, PMEL, PNMA2, PNPLA2, PNPLA8,
PODXL, POLG2, POLR1D, POLR1E, PPARD, PPARGC1A, PPFIA1, PPL, PPM1B, PPM1E, PPM1G, PPM1J, PPM1L, PPP1CC, PPP1R12C, PPP1R13B, PPP1R14C, PPP1R15A, PPP1R3C, PPP2CB, PPP2R2C, PPP2R3A, PPP2R5B, PPP2R5D, PPP3CA,
PPP6C, PPY, PRAG1, PRDX1, PRELID3A, PREPL, PREX1, PRKAA2, PRKACB, PRKAR2B, PRKCA, PROC, PRPH2, PRR5, PRRT3, PRUNE2, PRX, PSAT1, PSD2, PSEN1, PSMD2, PSME4, PTGES, PTGES2, PTGR1,
PTMS, PTPN1, PTPRF, PTPRH, PTPRN, PTTG1IP, PVR, PYGB, PYGL, R3HDM1, RAB11FIP4, RAB11FIP5, RAB24, RAB31, RAB39B, RAB3A, RAB3B, RAB3IP, RAB40B, RAB8B, RABEP1, RABGAP1, RABGAP1L, RADX, RAET1G,
RAI14, RAI2, RALA, RALGAPA1, RALGAPA2, RALGAPB, RALGPS1, RALGPS2, RANBP10, RANBP2, RANBP9, RASA4, RASA4B, RASD2, RASSF2, RASSF4, RASSF8, RAVER2, RB1CC1, RBBP5, RBM18, RCAN1, RCBTB1, REEP1, REEP2,
REEP6, RELL2, REPS1, REPS2, RET, RETREG1, RETSAT, RFX2, RGS10, RGS2, RGS3, RGS9BP, RHBDD2, RHEBL1, RHOBTB2, RHOQ, RHOU, RHPN1, RHPN2, RIC1, RIMKLA, RIMS3, RIOK3, RIPK2, RMC1,
RMND5A, RND1, RND3, RNF114, RNF122, RNF123, RNF14, RNF144A, RNF144B, RNF157, RNF182, RNF19B, RNF20, RNF216, RNF24, RNF41, ROGDI, ROPN1L, RPAIN, RPAP3, RPL12, RPL28, RPL3, RPRD1A, RPS20,
RPS5, RPS6KA1, RPS6KA2, RPS6KA5, RPS6KB1, RPS6KC1, RRAGC, RSU1, RTBDN, RTL5, RTN2, RTN3, RUBCN, RYBP, S1PR1, S1PR3, SACS, SAMD14, SAMD4B, SAMHD1, SAP18, SAR1A, SARAF, SARS1, SBF1,
SBK1, SBNO1, SC5D, SCAMP5, SCAP, SCARB2, SCD5, SCN4B, SCN5A, SDCBP, SDE2, SDK1, SEC11C, SEC14L5, SEC22B, SECISBP2L, SEL1L, SEL1L3, SELENOI, SELENOK, SELENOS, SEMA3F, SEMA6A, SEMA6B, SEMA6C,
SENP5, SEPHS2, SEPTIN3, SEPTIN4, SEPTIN6, SERAC1, SERINC1, SERINC5, SERP1, SERPINE2, SERPINI1, SERTAD2, SESN2, SESN3, SETD3, SETX, SFMBT2, SFRP1, SFTPA2, SGMS1, SGTB, SH2D3C, SH3BGRL2, SH3BP5, SH3GL3,
SH3GLB2, SH3PXD2A, SH3PXD2B, SHF, SHOC2, SHPK, SHQ1, SIK3, SIRAL1, SIRAL2, SIRT2, SKAP2, SKI, SKP1, SLAIN1, SLC12A2, SLC12A4, SLC16A1, SLC17A7, SLC1A4, SLC1A5, SLC22A23, SLC23A1, SLC25A10, SLC25A21,
SLC25A23, SLC25A25, SLC25A30, SLC25A39, SLC25A4, SLC25A42, SLC25A44, SLC26A6, SLC27A1, SLC29A4, SLC2A13, SLC2A3, SLC2A4, SLC30A1, SLC30A3, SLC31A1, SLC31A2, SLC35D4, SLC35E4, SLC37A3, SLC38A1, SLC38A12, SLC38A3, SLC39A14, SLC39A9,
SLC41A1, SLC41A2, SLC44A2, SLC45A1, SLC45A3, SLC45A4, SLC48A1, SLC4A11, SLC4A8, SLC60A2, SLC66A3, SLC6A8, SLC7A2, SLC7A5, SLC8A2, SLC8B1, SLC9A1, SLC9A7, SLCO4A1, SLU7, SLX9, SMG1, SMIM10L2B, SMIM29, SMOX,
SMPD3, SMPDL3B, SMYD3, SNAI3, SNAP25, SNAP29, SNAP47, SNCB, SND1, SNN, SNPH, SNRNP48, SNTA1, SNX2, SNX29, SOCS3, SOCS4, SOD1, SOD2, SORBS1, SORL1, SORT1, SPAG9, SPECC1L, SPICE1,
SPIRE1, SPNS2, SPRY3, SPSB3, SPTAN1, SPTLC2, SPTY2D1, SQLE, SRCIN1, SRFBP1, SRGAP2, SRGAP2B, SRPK2, SRXN1, SSBP3, SSTR2, ST13, ST3GAL5, STAC, STAC2, STAM, STARD5, STAT1, STAU1, STC1,
STIM1, STIMATE, STK17A, STK17B, STK24, STK39, STK4, STRBP, STT3B, STX12, STX1A, STX3, STX5, STX6, STX7, STXBP1, SUGT1, SUN1, SUPT5H, SUSD4, SV2A, SWAP70, SYAP1, SYN1, SYNGR2,
SYNM, SYNPO2, SYP, SYPL2, SYT1, SYT12, SYT14, SYT17, SYT5, SYT7, SYTL2, SYTL3, SYVN1, TAB3, TAC4, TACR1, TAF3, TANC2, TAOK3, TARS3, TAX1BP1, TBC1D16, TBC1D20, TBC1D24, TBC1D2B,
TBCD, TCP1, TDRKH, TEAD1, TENM1, TENT4B, TENT5C, TESK2, TEX2, TFDP2, TGFA, THBS1, THEMIS2, THSD1, TIAM1, TIMP2, TIMP3, TJP1, TLCD4, TLE3, TLN2, TM2D2, TM7SF2, TMC6, TMCC2,
TMED8, TMEM120B, TMEM130, TMEM169, TMEM170B, TMEM182, TMEM184B, TMEM245, TMEM255A, TMEM255B, TMEM38A, TMEM41B, TMEM50B, TMEM63B, TMEM63C, TMEM74, TMEM86A, TMOD1, TMOD2, TNFRSF10B, TNFRSF19, TNFSF9, TNIK, TNKS, TOB1,
TOM1L2, TOR1AIP2, TOR1B, TOX2, TOX4, TP53BP2, TPCN1, TPI1, TPMT, TPP2, TPPP, TPRG1L, TPRN, TPST2, TRAK1, TRAPPC6B, TRAPPC9, TRIB3, TRIM2, TRIM25, TRIM35, TRIM36, TRNP1, TRPM4, TSC2,
TSC22D1, TSC22D2, TSC22D3, TSEN54, TSPAN13, TSPAN3, TSPAN33, TSPAN5, TSPAN9, TSPYL1, TSPYL2, TTBK2, TTC1, TTC19, TTC21B, TTLL7, TTYH2, TUB, TUBA1A, TUBA4A, TUBB2A, TUBB2B, TUBB3, TUBB4A, TUFT1,
TULP3, TUSC3, TXNDC11, TXNDC16, TXNIP, TXNL4B, TXNRD1, UAP1, UBA52, UBALD2, UBASH3B, UBB, UBC, UBE2H, UBE3C, UBE4A, UBL4A, UBN1, UBQLN1, UBR2, UBR3, UBXN1, UBXN7, UCHL1, UCP2,
UFD1, ULBP1, ULBP2, ULBP3, UNC119, UNC13B, UNC13D, UNC45A, UNC5A, UNC5B, URB1, USB1, USP14, USP15, USP2, USP20, USP25, USP38, USP47, USP53, USP9X, UST, VAT1, VAT1L, VCAN,
VCL, VCPIP1, VDAC2, VDR, VEZT, VIM, VLDLR, VMP1, VPS13A, VPS35, VPS37A, VPS8, VSIG2, VWA5A, VWA5B2, WASF1, WASF2, WASF3, WBP2, WDR17, WDR19, WDR26, WDR47, WDR7, WFS1,
WHRN, WNK1, WNT4, WNT7B, WNT9A, WSCD1, WWC1, WWC3, XPR1, YBX1, YES1, YKT6, YPEL2, YWHAG, ZBTB42, ZBTB7C, ZCCHC14, ZCCHC17, ZDHHC22, ZDHHC3, ZER1, ZFAND1, ZFAND2A, ZFAND3, ZFAND5,
ZFP28, ZFP36, ZFP41, ZKSCAN1, ZKSCAN5, ZMIZ2, ZMYND10, ZNF23, ZNF250, ZNF260, ZNF277, ZNF28, ZNF365, ZNF385A, ZNF445, ZNF598, ZNF664, ZNF697, ZNF701, ZNF761, ZNF770, ZNF778, ZRANB1, ZSCAN32, ZSWIM6,
ZXDC

Down-regulated or lower (1454):
ABCB10 ABCC3 ABCC4 ABCE1 ABCG2 ABHD16A ABI2 ABRACL ACOT2 ACSL5 ACTN1 ACTR3 ACVRL1 ACY1 ADAMTS5 ADH5 ADI1 ADNP AFG1L AGL AGPAT3 AHRR AIFM2 AK4 AKAP6
AKR1B10 AKR1B15 AKR1C3 AKT1S1 AKT2 ALDH3B1 ALG10B ALG13 ALG14 ALG3 ALG6 ALG8 ALPK2 ALX4 ALYREF AMER1 AMPD3 ANAPC13 ANAPC15 ANGEL2 ANGPT1 ANGPTL2 ANKRD44 ANLN ANP32A
ANP32B ANTXR1 ANXA8L1 AP1S1 AP5S1 APH1A APIP APOBEC3B APOBEC3C APOBEC3G APOL1 APOL3 APOL6 ARAF ARF3 ARF5 ARFGAP2 ARHGAP11A ARHGAP31 ARHGEF39 ARL2 ARL2BP ARL6IP5 ARLN ARMC6
ARPC3 ARSD ARSJ ARTN ARV1 ASF1A ASPH ASPM ASXL1 ATF5 ATF6B ATIC ATL1 ATOH8 ATP5F1E ATP5MC1 ATP5MC2 ATP5MC3 ATP5ME ATP5MF ATP5MG ATP5PB ATP5PO ATRAID ATXN10
ATXN7L3B AUP1 AURKA AURKAIP1 AURKB B2M B3GALT6 B3GLCT B3GNT9 B4GALT2 BAG2 BANF1 BAX BCL3 BCL7C BCLAF1 BEX3 BHLHE40 BID BIRC3 BIRC5 BLOC1S1 BMAL2 BORA BRCA1
BRD8 BRD9 BRIP1 BRPF3 BST2 BTN3A1 BTN3A2 BTN3A3 BUB1 BUB1B BUB3 C11orf58 C11orf68 C1GALT1C1 C1orf216 C1QBP C1QTNF6 C1RL C1S C2CD2 C5orf15 C6orf120 C8orf82 CADM1 CAPN1
CAPRIN1 CAPZA1 CAPZB CARD16 CARD6 CARD8 CASD1 CASP1 CASP4 CBFB CBR3 CBX3 CCAR2 CCDC137 CCDC50 CCDC80 CCDC9B CCN4 CCNA2 CCNB1 CCNB2 CCND1 CCNE2 CCNF CCNI
CD163L1 CD2BP2 CD47 CD58 CD59 CD63 CDC20 CDC25A CDC25B CDC25C CDC27 CDC7 CDCA3 CDCA4 CDCA5 CDCA7 CDCA8 CDH11 CDH6 CDK1 CDK15 CDK2AP1 CDK4 CENPA CENPH
CENPK CENPN CEP20 CEP41 CERS2 CFLAR CHCHD1 CHCHD5 CHEK1 CHMP1A CHMP6 CHPF2 CHRAC1 CHRM2 CHST14 CHTOP CIAO2A CIAPIN1 CIP2A CKAP2L CKAP4 CKLF CKS1B CLDN12 CLEC1B
CLIC1 CLIP4 CLMP CLN3 CLOCK CLPP CMTM3 CMTM6 CNBP CNDP2 CNOT9 CNRIP1 CNTNAP3 COA3 COA4 COA6 COA7 COG7 COIL COL1A2 COL5A2 COL8A1 COLEC12 COLGALT1 COMMD10
COMMD4 COMMD7 COPRS COPS7A COPZ1 COQ9 COX16 COX7A2 COX7B COX7C COXFA4 CPEB2 CPED1 CPSF7 CRTAP CRYBG1 CSDE1 CSE1L CSF1 CSNK1D CSTF1 CTBP2 CTDNEP1 CTDSP1 CTNNB1
CTSC CTSO CTSS CTSZ CUEDC1 CUL1 CWC15 CXCL12 CXXC5 CYB561 CYB561A3 CYP27A1 CZIB DAND5 DARS1 DARS2 DAZAP2 DBF4 DBI DCAF7 DCAF8 DCAKD DCK DCPS DCTD
DCTN6 DCUN1D4 DDOST DDX17 DDX23 DDX39A DDX39B DDX5 DDX56 DDX6 DDX60 DECR1 DEK DENND2B DENND6A DEPDC1 DEPDC1B DERA DERL2 DGAT2 DGLUCY DGUOK DHFR DHRS3 DHRSX
DHX15 DHX35 DIS3L DLGAP5 DLX1 DMAC1 DNA2 DNAJB12 DNAJC11 DNAJC14 DNAJC22 DOCK1 DOCK10 DONSON DPEP3 DPM3 DPP3 DPY19L4 DRAM1 DRC8 DSE DTX3L DTYMK DUS1L DUS2
DUS3L DUT DYRK1A E2F3 E2F4 EBPL ECHDC1 ECPAS EEA1 EFEMP2 EFHD2 EID1 EIF2B5 EIF4A1 EIF4E2 EIF4G2 EIF5AL1 ELF4 ELFN2 ELOVL6 ELP5 ELP6 EMG1 EMP3 ENG
EOGT EPC1 EPDR1 EPM2AIP1 ERAP1 ERAP2 ERBB2 ERCC6L ERGIC3 ERH ERI2 ERLIN1 ERMAP ETS1 EWSR1 EXOSC10 EXOSC6 EXOSC8 EYA1 F2R FAABTP FAAP24 FADS2 FAIM FAM111A
FAM111B FAM171A1 FAM174C FAM20C FAM216A FANCD2 FANCI FANCL FASN FASTKD2 FASTKD4 FBXO4 FBXO5 FDPS FEN1 FHIP2A FIRRM FIS1 FJX1 FKBP9 FLII FLOT2 FMC1-LUC7L2 FNDC3A FOSL2
FOXF1 FSAF1 FUBP1 FUCA2 FUS FZD2 FZD6 FZD7 G0S2 GALE GALNT15 GBA1 GBE1 GBP1 GBP2 GBP4 GCNT2 GEMIN4 GEMIN6 GIMAP2 GINS1 GLB1 GLMN GLMP GLT8D1
GMFG GNG11 GNG2 GNG5 GNPAT GOSR1 GPAT3 GPD2 GPNMB GPR39 GPX1 GPX7 GPX8 GSAP GSDMD GSTK1 GSTO1 GTF2H5 GTF2I GTF2IRD2B GTF3C2 GTF3C6 GTSE1 GYPC H2AC6
H2AZ1 HACD1 HAUS1 HAX1 HDAC7 HDAC9 HDDC2 HDGF HDGFL3 HGSNAT HIBADH HIGD2A HINT1 HIPK2 HIPK3 HJURP HLA-B HLA-DMA HLA-DPA1 HLA-DRA HLA-DRB1 HLA-DRB3 HLA-F HMG20A HMGB1
HMGB2 HMGB3 HMGN2 HMGN3 HMGN4 HMGXB4 HMMR HNMT HNRNPA1 HNRNPA2B1 HNRNPA3 HNRNPC HNRNPD HNRNPDL HNRNPF HNRNPH1 HNRNPH3 HNRNPK HNRNPL HNRNPR HNRNPUL1 HOXD10 HPRT1 HRNR HSBP1L1
HSD17B2 HSD3B7 HSPE1 HYAL2 IAH1 IARS2 ID3 IDH3B IFI16 IFI35 IFI44L IFIT3 IFIT5 IFITM1 IFITM2 IFITM3 IFNGR2 IFRD2 IFT81 IGF2BP3 IGFBP4 IGFBP5 IGFBP7 IKBIP IKBKE
IL10RB IL13RA1 IL15RA IL1R1 IL27RA IL32 IL4R ILF3 INCENP ING4 INTS14 INTS2 INTS3 INTS6 IPO8 IRF1 IRF2 IRF2BPL ISOC1 ITFG1 ITGA4 ITGA8 ITGB5 ITM2C ITPA
ITPRID2 IVNS1ABP JADE2 JPH2 JTB KANK1 KAT2A KAT5 KBTBD2 KBTBD4 KCNE4 KCNMA1 KCTD15 KDELR1 KEAP1 KIF11 KIF14 KIF15 KIF18B KIF20A KIF20B KIF22 KIF23 KIF2C KIF4A
KIFC1 KIRREL1 KLHDC3 KLHL12 KLHL42 KLHL9 KNSTRN KPNB1 KRIT1 KRTCAP2 KYNU L3MBTL2 LAMB1 LAMB4 LAMC1 LAMTOR1 LAMTOR4 LANCL2 LARP7 LARS1 LARS2 LBR LDHA LEF1 LEPROT
LHFPL6 LIF LIMK1 LIN9 LMAN2 LMNB1 LMO7 LNPEP LPAR1 LPAR6 LPGAT1 LRFN4 LRIG3 LRRC41 LRRN2 LSM14A LSM2 LSM3 LSM4 LSM5 LSM7 LTAP1 LTBR LYPD1 LYPD6B
LYPLA2 LZTS2 M6PR MACROH2A1 MAGED2 MAGOHB MAIP1 MANEA MANEAL MAP3K20 MARCKS MARVELD1 MASP1 MAT2A MATR3 MAZ MBNL3 MCCC2 MCM3 MCM4 MCM5 MCM6 MCM7 MCM8 MCMBP
MCPH1 MCRS1 MCTS1 MDFIC MED24 MELK MEPCE MGAT4B MGME1 MGST1 MGST2 MICOS10 MICOS13 MIS18A MIX23 MLH1 MLKL MLLT11 MMD MMP14 MOGAT1 MORF4L1 MOV10 MPDU1 MPHOSPH6
MPPED2 MRPL11 MRPL12 MRPL15 MRPL16 MRPL20 MRPL23 MRPL24 MRPL3 MRPL30 MRPL33 MRPL36 MRPL40 MRPL41 MRPL51 MRPL54 MRPL9 MRPS15 MRPS16 MRPS18B MRPS21 MRPS35 MRPS7 MRTO4 MSANTD3
MSL1 MT2A MTA2 MTBP MTCH2 MTFP1 MTHFD1 MTIF2 MTLN MTMR2 MTX1 MX2 MYD88 MYLK NACC1 NAE1 NAGLU NAT10 NAV3 NCAPD2 NCAPG NCAPH NCBP2AS2 NCKAP1 NCSTN
NDC1 NDC80 NDST1 NDUFA1 NDUFA6 NDUFA9 NDUFAF8 NDUFB1 NDUFB2 NDUFB4 NDUFB5 NDUFB9 NDUFC1 NDUFS2 NDUFS3 NDUFS5 NDUFV2 NECTIN3 NEDD4 NEDD8 NEIL3 NEK6 NELFCD NEXN NFE2L2
NFKB1 NFKBIA NHLRC3 NIF3L1 NINJ1 NIPSNAP2 NIPSNAP3A NIT2 NLRP2B NLRX1 NME1 NME1-NME2 NME4 NME6 NMI NMT1 NNMT NNT NOL11 NPAS3 NPEPPS NPTX1 NR1H2 NR2F1 NR3C1
NRAS NRBP1 NREP NRP1 NRP2 NSD1 NSMAF NSMCE1 NSUN4 NT5C NTN4 NTPCR NUCKS1 NUDT15 NUF2 NUP107 NUP153 NUP155 NUP160 NUP35 NUP37 NUP62 NUP85 NUSAP1 NUTF2
OAS2 OBSL1 OCIAD1 OIP5 OLFML2B OMA1 ORAI3 OTUB1 OVCA2 OXCT1 P2RX6 P3H3 P3H4 PABPN1 PAIP1 PALB2 PAQR7 PARK7 PARL PARP14 PARP4 PARP9 PARVA PATZ1 PBDC1
PBK PBLD PBRM1 PBX2 PCBD1 PCBP1 PCDH18 PCDHB16 PCDHGC3 PCF11 PCNA PDCD5 PDCL3 PDE5A PDGFD PDGFRB PDHX PDS5B PEF1 PES1 PET100 PEX14 PEX2 PFAS PFN1
PFN2 PGAM4 PGAP2 PGAP3 PGAP4 PGGT1B PHB2 PHETA2 PHF11 PHF14 PHF19 PHF23 PHF5A PHLPP2 PI15 PIGB PIGC PIGO PIGU PIGV PIGW PIGY PIP4K2B PIR PITX1
PLAAT4 PLAU PLEKHA2 PLEKHA6 PLEKHJ1 PLK1 PLK4 PLOD2 PLOD3 PM20D1 PMEPA1 PMF1-BGLAP PNISR PNKD PNRC2 POGLUT3 POLA2 POLD3 POLDIP3 POLE2 POLE3 POLE4 POLR2K POMGNT1 POMK
PON2 PPA2 PPCS PPIA PPIC PPIF PPIG PPIH PPIL1 PPIL2 PPP1CA PPP1R11 PPP1R14B PPP1R8 PPP2R1A PPP4C PPRC1 PPT1 PPT2 PRC1 PREX2 PRKAR1B PRMT1 PRMT2 PRNP
PRORP PRP4K PRPF38A PRPF38B PRR3 PRSS23 PSMA1 PSMA3 PSMA4 PSMA6 PSMA7 PSMB1 PSMB10 PSMB2 PSMB5 PSMB6 PSMB8 PSMB9 PSMC2 PSMD7 PSME3IP1 PSMG2 PSMG3 PSRC1 PTBP2
PTGES3 PTGR3 PTMA PTPMT1 PTPN12 PTPN18 PTPN2 PTPN9 PTPRA PTPRJ PUF60 PYM1 PYURF QTRT2 RAB1B RAB33B RAB34 RAB43 RAB5IF RAB7B RABEP2 RABEPK RABL3 RACGAP1 RAD21
RAD23A RAD51AP1 RAD51D RAN RANBP1 RARB RARG RARRES1 RASL11A RBBP4 RBL1 RBL2 RBM23 RBM3 RBM39 RBM4B RBM7 RBMS1 RBMS3 RBMX RBMXL1 RBX1 RCBTB2 RCC1 RCC1L
RCC2 RCCD1 RCE1 RCN1 RDH10 REEP3 REEP5 REXO5 RFT1 RFTN1 RFWD3 RHNO1 RIN2 RMDN1 RNASE3 RNASEH1 RNF103-CHMP3 RNF145 RNF7 RPA3 RPL17-C18orf32 RPL22 RPL26L1 RPL27 RPL30
RPL34 RPL7L1 RPN2 RPP25L RPS15A RPS29 RRM1 RTL8A RTL8B RUNX2 S100A11 S100A13 S100A6 SACK1D SAMD11 SAMD9L SCAF8 SCARA3 SCCPDH SCRN1 SDF4 SDHAF2 SDHC SDHD SEC14L2
SELENOH SEM1 SEMA3A SEMA4C SENP1 SEPHS1 SEPTIN8 SERBP1 SERPINB6 SERPINH1 SET SETDB1 SETMAR SF3A3 SF3B1 SF3B3 SFXN1 SFXN5 SH2D4A SHCBP1 SHISA5 SIL1 SIRPA SIRT5 SLC10A3
SLC12A7 SLC12A8 SLC14A1 SLC15A3 SLC16A6 SLC25A12 SLC25A13 SLC25A24 SLC25A3 SLC25A37 SLC25A43 SLC2A10 SLC2A4RG SLC30A5 SLC35A4 SLC35B2 SLC35D1 SLC35G2 SLC38A10 SLC39A1 SLC39A10 SLC43A3 SLC47A2 SLC5A6 SLC61A1
SLC71A1 SLC9A8 SLCO2B1 SLF2 SMAD1 SMAD3 SMARCA1 SMARCAD1 SMARCB1 SMARCC1 SMARCD1 SMARCD2 SMARCE1 SMC4 SMIM11 SMIM19 SMIM30 SMYD2 SMYD5 SNAPC5 SNRPA SNRPB SNRPB2 SNRPC SNRPD2
SNRPE SNRPF SNRPG SNTB1 SNUPN SNX12 SNX17 SNX5 SNX7 SOAT2 SOCS5 SPAG5 SPAG7 SPART SPC24 SPC25 SPCS1 SPCS2 SPDL1 SPIN2B SPIN4 SPNS1 SPOCD1 SPPL2A SPRYD4
SREK1IP1 SRI SRP9 SRSF1 SRSF10 SRSF2 SRSF3 SRSF4 SRSF5 SRSF7 SRSF8 SSBP1 SSR2 SSU72 ST20-MTHFS STAG2 STAT6 STEAP1 STEAP2 STING1 STK11IP STK36 STMN1 STMN3 STMP1
STOML2 STRA6 STT3A SUB1 SUCLG2 SUMF1 SUMO2 SUPT16H SUV39H1 SYCP2 SYDE1 SYNCRIP SYNDIG1 SZRD1 TACC3 TACO1 TACR1 TADA3 TAF1 TAF11 TAF9B TAGLN2 TALDO1 TANGO6 TAPBP
TAPBPL TARBP2 TARS2 TASOR TAX1BP3 TBL1XR1 TBXAS1 TCEAL1 TCEAL8 TCERG1 TCF25 TCF7L2 TEAD2 TEF TET2 TEX264 TFDP1 TFPI TGFB1I1 TGIF1 TGOLN2 THOC6 THOC7 TIA1 TIAL1
TIMCC TIMELESS TIMM17B TIMM21 TIMM8B TIMP1 TK2 TLCD3A TLE5 TLK1 TLR3 TLR4 TM9SF1 TM9SF3 TM9SF4 TMA7 TMBIM4 TMCO4 TMED1 TMED10 TMED4 TMEM101 TMEM106B TMEM138 TMEM14B
TMEM14C TMEM158 TMEM165 TMEM167A TMEM203 TMEM223 TMEM230 TMEM237 TMEM250 TMEM254 TMEM258 TMEM35B TMEM39A TMEM39B TMEM43 TMEM52B TMEM64 TMEM80 TMEM87A TMEM87B TMEM9B TMLHE TMPO TMPRSS4 TMUB2
TMX4 TNFRSF11B TNFRSF12A TNFRSF14 TNFRSF1A TNS2 TNS3 TOE1 TOMM22 TOMM6 TOMM7 TOP2A TOPBP1 TOR1A TOR1AIP1 TOR3A TP53 TP53BP1 TP53I3 TPM1 TPM4 TPX2 TRAF1 TRAF3IP2 TRIB2
TRIM16 TRIM21 TRIM22 TRIM47 TRIP12 TRIP13 TRIP6 TRMT112 TRMT2B TRPC3 TSEN15 TSKU TSPAN17 TTC14 TTC27 TTF2 TTK TUBGCP3 TUG1 TXN2 TXNDC15 TXNDC5 TXNRD2 TYMS TYW3
U2AF1 U2AF2 UBA2 UBA7 UBAP2L UBE2C UBE2D3 UBE2L3 UBE2L6 UBE2T UBTF UBXN8 UFC1 UFL1 UHRF1 UNC50 UNG UQCC1 UQCC2 UQCC5 UQCR10 UQCR11 UQCRB UQCRFS1 URGCP
UROD USF1 USP13 USP22 USP24 USP5 UTP18 UTP20 UXT VAMP5 VCAM1 VDAC3 VEGFC VIT VPS25 VPS33A VPS35L VPS36 VPS52 VPS54 VPS72 VRK1 WDR12 WDR4 WDR6
WDR76 WDR82 WEE1 WNT5A WNT5B WSB2 XAF1 XPO1 XRCC4 XRCC5 XRCC6 XRN1 YAP1 YARS2 YIPF6 YJU2 YTHDF2 YWHAE YWHAH YWHAZ ZBED1 ZBED11 ZBED5 ZBED8 ZBTB1
ZBTB2 ZBTB38 ZC3H7B ZC3HC1 ZCCHC3 ZDHHC12 ZDHHC4 ZEB2 ZFP91 ZFX ZFY ZMYM3 ZMYND8 ZNF24 ZNF32 ZNF33B ZNF362 ZNF367 ZNF384 ZNF395 ZNF532 ZNF618 ZNF644 ZNF655 ZNF689
ZNF714 ZNF738 ZNF76 ZWINT

Gene set: GSE142210 9 V 8 PANOBINOSTAT HUMAN
Study: GSE142210
